Set: Amitriptyline-72 uM in DMSO-Rat-Primary rat hepatocytes-1d
Species: Rattus norvegicus
Database: Enrichr library DrugMatrix
Set type: genes differentially expressed in rat or human cells and tissues after a compound
Resource: https://ntp.niehs.nih.gov/drugmatrix/

Up-regulated or higher (347):
Mvd, Psmg1, Itm2c, Abcf1, Ap2m1, Polr3a, Nek9, Mrps18b, Nop58, Apoa2, Ccl2, Gfer, Fen1, Ankrd13c, Zfp36l2, Nsa2, Nr0b2, Gstp1, Rheb, Rbp1, Ccdc47, Rpl29, Vegfb, Ifrd1, Cad,
Dgat2, Pdia3, Lamp1, Bzw1, Adh1c, Sec22b, Nme1, Tmem222, Cox5a, Erp29, Tubb4b, Hexa, Arl2bp, Rps15, Herpud1, Ndufa5, Fam98a, Gpnmb, Mtarc2, Akap1, Kcna2, Pdlim5, Ppa1, Utp3, Tmed10,
Itprid2, LOC100912041, Sod1, C1h11orf98, Atp5f1d, Polr2g, Ltap1, Mat2b, Rbpms2, Uap1l1, Crem, Tprg1l, Prdx2, Ybx1, C1qbp, Eif2s2, Tmem254, Tln1, Ntmt1, Pecr, Rpl10a, Carhsp1, Mdh2, Zfp36l1, Snrpel1,
Lypla2, Jtb, Snrnp27, Yipf5, Guk1, Kmt5c, Hspe1, Mapk6, Txndc12, Chac1, Pts, Mrpl17, Nupr1, Gabarap, Cycs, RGD1565157, Serpina10, Ube2f, Tagln, Canx, Hprt1, Slc3a2, Cnn3, Ldha, Kmt5a,
Oser1, Zranb2, Dkc1, Stmn1, Mrps5, Tpt1, Kdelr2, Orm1, Nomo1, Atp5po, Pkp2, Slc25a3, Psma2, Psma6, P2ry2, Rps17, Serpinb9, Ndrg1, Eif3a, Vps29, Dnajc3, Slc48a1, Psmc2, Lgals3, Ap1ar,
Odc1, Coa5, Yae1, Smpd1, Btf3, Eif3g, Ccn2, Bex3, Mthfd2, Slc31a2, Gtf2b, Macir, Npm1, Dennd5a, Wdr12, Bag3, Dot1l, Prdx1, Nme2, RGD1563521, Paics, Atad3a, Wdr36, Laptm4b, Dsp,
Vdac2, Macroh2a1, Fkbp1a, Cdc42, Bri3, Wars1, S100a16, Psme3, Plpp5, Lamtor1, Fasn, Grn, Eif2s1, Serp1, Hbp1, Pnrc2, Ccng1, Sgta, Baz1b, Klc1, Cyp51, Cox17, Rab11fip5, Cul3, Psat1,
Ccdc86, Tmbim6, Bax, Rps10, Ctsf, Ddx6, Etf1, Cd63, Pon2, Pdrg1, Nme6, Dpm2, Tecpr1, Dohh, Rpl39, Apoa1, Prkci, Cstb, Ube2j2, Pgam1, Cnppd1, Rnasek, Mrpl53, Palm2akap2, A2m,
Dpp7, Rbpms, Thada, Psmd2, Stk10, Dnase2b, Rps19, Atp6v1a, Pmvk, Cdkn1a, Timm10, Rps11, Wbp2, Maml3, Msmo1, Lars1, Rsad2, Glmp, Sub1, Ddx39a, Grpel1, Rbm10, Acads, Osbpl9, Mfn2,
Sars1, Rab5if, Fnbp4, Hadhb, Papss2, Itpa, Zwint, Arl8b, Timm13, Mgst1, Adm, Pelo, Casp4, Coq4, Lrrc42, Cisd1, Acsl1, Litaf, Rraga, Gar1, Ybx3, Klf6, Puf60, Fads1, Sc5d,
Asns, Nudc, Dynll1, Dnajb9, Hbs1l, Dnttip2, Hspb8, Degs1, Sec11a, Tbca, Mgmt, Pigu, Fat1, Rnps1, Rps3a, Acta1, Manf, Acsl4, Psph, Snw1, Chmp6, Lamtor3, Atg101, Col4a1, Atf3,
Sec11c, Fip1l1, Rps5, Nedd8, Isg20l1, Stt3b, Eif4ebp1, Ubqln1, Atp6v1f, Ccdc22, Yars1, Rbm8a, Cuta, Hif1a, Btg3, Trappc2l, Tmed7, Gtpbp2, S100b, Stbd1, Psmd4, Secisbp2l, Tpp1, Abhd17c, Selenoh,
Fetub, Ube2b, Lmbrd1, Gadd45a, Tmem167b, Phlda3, Pitrm1, Npc2, Spns1, Havcr1, Timm8a1, Atp6v0b, Ptprj, Ypel3, Taldo1, Ace, Ttc1, Cfl1, Map2k1, Ip6k1, Rpl32, Iars1, Hspa5, Tollip, Atp6v1h,
Cib1, Tceal9, Commd9, Fads3, Atp6v1c1, Rack1, Slc35e3, Klf4, Osbp, Alb, Rps8, Ppp1r15a, Atp6ap2, Commd6, Anpep, Gars1, Taf6l, Slc38a2, Echdc2, Cebpd, Ninj1, Wdfy1

Down-regulated or lower (253):
Acaa2, Acadl, Acot13, Adam15, Adi1, Adtrp, Auh, Agrn, Ahcy, Ak3, Akr1a1, Akr7a3, Aldh3a2, Aox1, Apcs, Apoc1, Apoe, Arap1, Arhgap8, Arl6ip5, Armc10, Atp5f1a, Atp5f1c, Atp5mc1, Atp5mc2,
Atp5mc3, Baat, Bkgd, Bnip3l, Brox, Bsg, Btbd2, C13h1orf115, C3, C4bpa, Ca3, Cavin3, Ccdc28a, Ccni, Cd2ap, Cdh17, Cdv3l1, Cfi, Chd7, Churc1, Cidea, Cideb, Cldn3, Clu, Cmpk1,
Cnp, Col18a1, Comt, Cops6, Cp, Cr1l, Ctsc, Cxcl1, Cxcl11, Cxcl16, Cyp1a2, Cyp2a2, Cyp2c22, Cyp2e1, Cyp3a23-3a1, Cyp4f6, Ddi2, Dhrs1, Dis3l, Dnpep, Dpp4, Dstn, Dynlt3, Ebpl, Eef1b2,
Egln3, Ei24, Eif4e2, Ephx1, Esd, Ethe1, F10, F5, Fabp1, Fam216a, Fth1, Gbe1, Gc, Gchfr, Gclc, Gclm, Gldc, Glul, Glyatl2, Grhpr, Gspt1, Gsr, Gsta2, Gstm1, Gsta3, Gstt3,
Gypc, Hao2, Hmga2, Hmgn1, Hnrnpa1, Hnrnpk, Hnrnpm, Hp, Hrg, Hsd17b6, HSD3B, Hspa8, Insig2, Irf1, Irf7, Itih4, Khk, Lcn2, Ldhal1, Lgals8, LOC100125365, LOC100910973, LOC120101643, Lurap1l, Macrod1,
Mal2, Man2a1, Map2k5, Mbd3, Mgat1, Mif, Mpc1, Mpnd, Mrfap1, Mrpl16, Mrpl28, Mrpl43, Mterf4, Myadm, Nap1l4, Ndufs2, Nfe2l2, Nipsnap3a, Nrep, Nudt21, Ostf1, Pabir1, Pah, Pbld1, Pdlim1,
Perp, Pgk1, Pgrmc1, Pigr, Plg, Pnpla2, Poglut1, Polr1h, Pon1, Ppfibp1, Ppif, Prelid1, Prph, Psma1, Psma4, Psmb10, Psmb7, Psmc1, Psmd5, Psme1, Psme2, Psme4, Ptgr1, Rab11a, Rarres2,
Rbis, Rbm3, Resf1, RGD1564906, Rida, Rnase4, Rpl12, Rpl6, Rps20, Sdhb, Sdhd, Selenbp1, Selenof, Selenop, Serpina3c, Serpina3m, Serpina3n, Serping1, Sf3b2, Sft2d2, Skic8, Slc22a1, Slc22a18, Slc38a4, Slc39a4,
Slc40a1, Slc4a4, Slc6a18, Smim14, Sod2, Sorbs2, Spp2, Sptbn1, Sqor, Srd5a1, Srm, Srsf11, Srsf5, Ssr2, Stap2, Stip1, Stmp1, Stx4, Tagln2, Tars1, Tcp1, Tle5, Tm4sf4, Tmem128, Tmem176a,
Tmem205, Tmem223, Tmod3, Tpm4, Tram1, Tsen34, Tsku, Tspan3, Tst, Tubb5, Txn1, Ube2g2, Ubl3, Ugdh, UGT1A6, Ugt2b15, Uqcrh, Urah, Use1, Usp3, Usp5, Vdac3, Vegfa, Vmp1, Vtn,
Wfdc2, Yipf1
